Organism: Homo sapiens
Source: Enrichr library RummaGEO DrugPerturbations 2025
Set type: genes differentially expressed after treatment with a drug or compound
Resource: https://rummageo.com/

Up-regulated or higher (939):
MTERF3, DCN, LDB2, USP8, ARHGAP1, DNAJC25, SPG21, BCL2A1, C10orf67, GCM1, SLC15A1, SCRG1, ZNF417, ZNF761, TUFT1, ZFAND2A, MS4A2, EPGN, HPS1, RND3, PRSS53, TNFAIP8L2-SCNM1, CAMK2A, ATF3, KRTAP5-4,
AGMAT, BTN3A2, FAM76A, PNLIPRP1, SAMD3, ZNF382, SFTPB, SPANXA1, LRAT, CCDC142, DPPA4, SULT1A1, B3GALT9, GPR3, CLEC7A, CAVIN4, ADGRE2, LSP1, ST8SIA1, A4GALT, DNMT3A, ZNF525, SEMA6B, ARL14, LRRC2,
DEAF1, ZNF93, KCNMB1, FMO3, PDE4C, SCAND3, CLEC4E, RBM20, EML6, FGD5, NEK10, STXBP3, FGF22, GTF2H2C, MAGIX, OR7D4, SPHK1, PTGES3L, HECA, ARHGEF10, RUFY2, HYDIN, SELENOW, ZNF836, DNAJC14,
TRPC3, CHST5, SYNE3, OR10H5, RIMS2, SELENOK, DUSP2, FAM241A, HEXIM1, OLFML2A, C2orf15, PRKCSH, CUL2, PAX5, MRPL32, A2ML1, IL31RA, PRELID2, ARL10, CABP1, STAT2, EFR3B, SOCS2, RHOJ, DNAH9,
SREK1IP1, HOXC6, ALG11, GPR82, ADAMTS4, RHBDD2, CX3CL1, SEMA4C, CCL5, ALG14, TNFRSF1B, FBXL8, CD83, GPR119, SLC51A, SLU7, TONSL, ZNF669, CREM, ZNF556, ARGFX, MMS22L, ZBTB25, ST3GAL2, PDE1B,
NDRG2, CRK, GUCA1ANB-GUCA1A, PHC3, FTL, POU5F1, ZNF765, TIPE3, CD3D, GVQW3, PSME4, FAM171B, ZNF70, CNTNAP2, TINCR, ZNF850, GADD45A, CAMLG, MPV17L, CFAP74, ADA2, SDC3, TNFRSF9, RAB19, TSNAX,
LRRC3, HMX3, NWD1, ZNF26, VIPR2, GPR75-ASB3, ERCC8, UNKL, TCEANC2, CENPK, MARK1, ZNF789, RELT, HBEGF, TLR3, COLEC11, CCNC, ARHGEF12, IL32, OR4D9, NUBPL, ZNF684, FBXW10, SZT2, LRP2,
WDR45, ADGRL2, PBLD, C16orf89, CADM1, ASRGL1, SLC38A1, CYP20A1, ID2, SYTL2, CAVIN1, ANKRD37, CACNA1D, NOX4, RNF125, GNG7, COL6A3, GTF2IRD2B, VSIG10, TMEM8B, PTGIR, FMR1, HVCN1, PSEN1, LYPD4,
LRMDA, ZNF347, SAP18, SLC12A2, ZNG1A, ZNF419, NMUR1, TSPYL2, RABL2B, BORCS8, PCSK6, NOVA2, PLK2, FOXN3, GIMAP2, BUB3, C5AR2, EFCAB12, SSTR2, SFT2D3, PIK3IP1, PLEKHO2, MKRN2OS, REX1BD, CDK10,
WDR91, TBXA2R, IKZF3, DGKB, MED12, RUNDC3A, ZNF641, SPPL2A, SHCBP1L, ZNF585B, PATJ, MOGAT2, DENND2C, CCDC18, RASGRP3, GOLGA8R, CYB5D2, TTC39C, MSH5, LGI1, ZNF107, DISC1, CYB561A3, EEF2K, TMEM98,
GNL3L, EVL, LYZ, ZNF791, CTRC, MS4A10, PLGLB2, NPIPB3, OMD, DNAI4, FUT8, LPAR3, ZNF554, MORN3, MATK, AMPH, NR4A1, SACK1F, OR1A1, PLA2G4E, STEAP4, IFFO1, FPGT-TNNI3K, DSEL, SIX2,
GAGE12J, FERMT3, CGB1, OR11G2, LCLAT1, ARHGAP26, CARD18, PPP1R15A, LRRC43, RCAN2, DNAAF6, ZNF426, MTCH1, SLC60A2, INHBE, NR2C2, SLC35A3, SLC50A1, LILRB1, C2orf92, OTUB1, PHLDB1, SLC7A8, SPECC1, MS4A4A,
ATP5F1A, ZNF492, CD84, OR51M1, HSPA4, KBTBD6, NEDD9, HECW2, IL40, VENTX, ICAM2, TEP1, EFNB1, FAM53C, RYR3, RRP15, SLC4A1, LY6G5B, MAGEA2B, ZNF630, NCF1, NABP1, RNF31, NDUFS1, WNT2B,
ATP6V0A2, AIPL1, PCDHB1, ZNF562, KCNB1, SGK1, TNFRSF17, ERN1, OR2I1, SLC11A1, WTIP, U2AF1, SCD5, DCX, IL5RA, LANCL3, FOXD2, PDGFA, GNE, CYP2B6, F12, LIX1L, NSRP1, CCNE2, CHST12,
OR2AT4, ATG12, SLC27A5, KCNJ5, TAF9, CATSPERG, NUDT4B, ZNF280C, AASDHPPT, PLCXD1, CFAP73, FAM110D, SHE, PMS2, PIF1, KCNJ11, TNFSF14, ARSA, ALDH8A1, OR7C1, NECAB1, FUT4, LIN28A, LIMS4, DUSP28,
MAP3K12, SYT5, NPHS1, RIOK2, AKR1B1, GBX2, HSPA2, H2AC19, TTC17, TIMM8A, SGSH, LAIR1, CCDC158, ZNF566, ITGB3, UBIAD1, KLRD1, LIX1, PTPN14, ZNF844, ABCA13, GPR155, MVP, HNRNPC, POU3F1,
GABRD, CD82, OAZ3, HINT3, TNFSF9, ZNF536, CYCS, ARID3A, TPH1, CDKL5, ITGAL, ELP2, RAB33B, SCYL3, APOBEC3D, PTBP2, TOB1, NR4A2, GIPR, PRR23A, ABCG8, TNFRSF13C, SIGLEC6, ATAT1, ATP7A,
MRPS23, ULBP3, ZC3H12D, FCGR2A, KCNJ6, NFILZ, TERF2, RNF7, ZNF805, GGT5, POLR1A, KIT, ZNF121, SDK2, KIAA1210, MYT1L, LPP, ANKRD45, JAK3, ARRDC4, CCDC141, CCDC86, MTX3, CENPQ, MAST3,
PLIN4, NOD2, TMC1, KCNG1, ZKSCAN3, NPFFR1, ZIM3, ANKUB1, ARHGEF7, RNF152, STRC, LTBR, ZNF8, ATF6, RDH10, PIGA, DNAJB7, ZNF570, UBE2L5, CDH6, OR1I1, DPP6, CD226, TSGA13, EBF1,
FUT6, MOV10L1, RSRP1, CCDC39, NEFM, H2BC26, NUPR1, PEX26, TTYH1, FRRS1L, ADD2, ITGB8, CCR6, ABCA8, CFAP92, PLIN5, ERO1B, BORCS7, MGAT4C, SLC28A2, FLRT2, POMK, ZNF835, ATP6V1D, ZNF567,
STRIP2, CAMK2B, SLC6A4, PLCE1, DSG3, TRIM13, NRIP3, RASSF2, ZC3H8, LAMP3, CTC1, TOGARAM1, IQANK1, MTFR1L, NEK5, SLC2A5, CSF2RA, SYNPO2L, DLX3, GOLGA7, SNUPN, TRAF1, GARIN1A, SLC6A8, DRAXIN,
TTI2, NOG, SPDYE10, CCDC30, TNFRSF10D, LIMS3, FXR2, CDHR4, KCNJ14, ZNF841, CNN1, DCUN1D3, ZNF593OS, FBXL20, PTPRS, STMP1, MARCHF6, ZBED5, RND2, ZNF595, CFHR1, CD8A, TMEM266, DAPK2, B2M,
SLC25A16, ZNF3, CPB1, TSLIG1, ACVR2A, COMP, PARVB, CABYR, TLR7, ZNF235, ZNG1E, AACS, NT5C1A, IL19, RELN, GNPTG, IQCN, NDUFV3, OTUD7B, DISP2, TSPAN19, DYNLT2, TRIM41, C12orf57, BECN1,
TTL, PSG2, NRG1, ZMAT5, PLCG2, SLC35E3, ZNF273, TMEM192, LDAF1, KCNG4, COPS7B, TMEM269, ZCCHC4, PDCD7, SHQ1, BLOC1S3, IFI30, DYRK1A, SERPINB9, HDGFL3, PLAG1, CCDC27, LETMD1, DNTTIP2, ZNF99,
SLC25A29, ZNF843, CCDC194, KIAA0513, C2CD3, FSTL3, SBF2, PDRG1, DCAKD, HEATR5A, GDAP2, HAUS3, ATP1B4, CSRNP2, AARD, PJVK, HIVEP1, IGSF6, DNAH7, U2AF1L4, PTGS2, SENP5, ABCC2, RAB42, ZNF69,
TMEM130, TNIP3, PDE11A, GHR, FAM234B, FCAR, DOC2B, SULT1C4, INMT, SMAD9, HTR3B, OLAH, LCMT2, DDX6, PPP1R9B, ZNF66, PRKN, CPT1A, PCDHB11, MCAM, RIPPLY3, TLK2, PABIR3, ALDH2, B3GALT1,
SNRPD2, BMP7, ABCB5, HAP1, TEKT2, ZNF296, NRXN2, TP53, PGBD4, ASB16, CHST6, MARVELD3, ZNF397, ETFBKMT, N4BP2L1, RELL1, B3GNT7, ACAD10, OR7D2, LRRC36, SYT12, INSL4, STK31, CNNM1, SLC2A4,
MTNR1A, TMTC3, OVOL1, PIGB, PPARA, KDELR2, PRDM15, APOOL, RADX, ZNF490, KCNJ2, ACSL6, OPRM1, ZSCAN5A, MFN1, TBC1D7, ABCB11, STX11, PODN, CLN3, TSLIG2, KANK1, ST8SIA4, KIAA1143, DMD,
LYPD5, GADD45B, ITK, BPNT1, PRELP, MAGEB10, LLGL1, ZNF253, ZNF506, FFAR2, NKD1, GJD3, SP6, SLC13A5, EPG5, NANOG, CCDC92B, MORC2, CCDC62, DDB1, QRICH2, BMAL2, SERPINA10, CCNE1, GPATCH4,
ZNF141, LRRC8E, PDLIM3, ZNF394, PKD2L2, PTGDR2, ZNF200, APOBEC3G, EXPH5, EDARADD, PMAIP1, CRX, ZNF414, CNOT6, HYCC2, ATAD3C, HERC4, YIPF4, SLITRK1, MPL, LRP11, WNT3, MYLK3, LIPC, DRC9,
UTP3, UGT1A1, CERCAM, MEIS1, ANKRD1, CMBL, TMEM231, NRDE2, FKBP11, LASP1NB, SLC26A4, RAB4B, HDHD3, NCR1, MLXIPL, ZNF43, LRTM3, SIRPB1, FLT3LG, ORC6, EIF4E1B, CD33, SCN3B, WNK4, CCDC170,
KIF6, MANSC1, PIGU, LTB4R, ZNF550, ZNF493, JUN, VRK3, PLA2G15, GPLD1, TAF13, CA12, TTC39B, GTF2H2, LAX1, TFDP2, RASSF9, CNEP1R1, TRIML2, GPALPP1, PDE3B, BCL11A, ITPRIPL1, OR10G3, NPHP3,
RFTN2, CHI3L1, OXGR1, GOLGB1, CNKSR3, RPS6KA5, POLR1D, TARS3, PIK3CA, ZNF442, H4C15, CDPF1, TUBB2A, PPM1D, RILPL1, BCL2L15, ACP5, LRRC37A3, SIRT2, LRRK1, BTBD19, ITGAX, NUGGC, PTGIS, WDR90,
CCDC69, FOSB, LRRC7, ART4, SLC36A3, CYB5R5, IDO2, ALDH1L1, RASSF6, DBR1, PLEKHD1, FAM221A, RPGRIP1, CCL24, BCDIN3D, FAM43A, CXCL8, SLC3A1, NFKBIB, SLC33A1, SSH1, GREB1, SAMD15, ZNG1C, GNAI1,
ZNF2, CEP41, FEM1C, C16orf54, ROPN1L, SIGLEC15, OR2B11, PDE7B, BACH2, ARSL, MYSM1, NOCT, FAXDC2, MTM1, ZNF527, C2orf80, LONRF2, ATP1A4, SRGAP1, PIGR, TLCD5, ATM, TNFSF13B, SNAI1, LRRFIP1,
TBCC, OPRD1, DNAJB9, LDB3, USP49, KLF8, HOMER2, OFD1, CFAP97D1, CFAP20DC, CABP4, ZNF429, SMIM29, YTHDF1, SIGLEC16, TAF2, ITGAE, CHMP4B, HCST, CLUL1, PRR27, SUPT20HL2, CS, GPR35, TTC23L,
XPNPEP3, LRRC74B, GPR85, KLK11, CSAG2, LILRB5, NLRP8, SIX3, BROX, CHORDC1, SIAE, SCUBE1, PPIF, SYNPO2, KLHL30, TUBA4A, LIG4, TRIM33, FRMPD1, FAM110B, SERTAD1, POLR2K, S100A13, RAB27A, PLA2G5,
ZBTB8A, ZNF534, AP4E1, SDCBP, HHIP, CCDC88B, OSGIN1, S100PBP, FOS, LIN52, SCIMP, NRXN3, FFAR4, CEP43

Down-regulated or lower (1526):
PARD3, ANTXR2, PDS5B, NOTCH3, GNB1L, CCNJL, AFDN, CDK14, IGSF9, HUWE1, SLC38A10, GPX8, AARS1, MAPK9, BIRC6, PFN2, DOCK11, IRX3, CHAF1A, EEFSEC, CMSS1, RABGGTA, CLMN, PKN1, SLC17A5,
SLC25A10, SPAG9, ANP32B, WDR59, RARA, HYOU1, MICU1, NCS1, SPA17, SLC35D4, IRF2BP2, CCNG2, VAV2, CDH15, ABLIM3, ACBD6, PRUNE1, PLCH1, MMAB, TFPI, SLC25A6, MPRIP, TCF25, MAB21L4, MYO6,
ANXA11, SYNC, CSNK2A2, SPNS1, NPEPPS, TRIM2, TMEM18, ARFGEF1, SEPTIN9, NACC2, HS2ST1, TNNC1, SMAD3, EFEMP1, PDCD6IP, TOP1, TNXB, MGLL, CCNB3, FZR1, HILPDA, SYNJ2, HERC5, TMEM135, CHRAC1,
CERK, ADGRF1, PRKAR2B, PKIG, BKGD, SMARCA1, ZNF827, LAMP1, NREP, AP2A2, OXCT1, TANC1, PITRM1, TVP23A, H3-3B, DIP2B, ACTN1, SLC29A2, SRSF1, HMGA1, CFAP45, GPC4, FBXO8, ANKHD1, UXS1,
ASH1L, MPG, EDNRA, TYW1, GPATCH8, EHBP1, PPP2R3B, QSOX1, COCH, KLHL13, MYOF, FMN1, TASP1, CLDN10, SYT1, AGPAT3, FAM20C, CRYBG1, LRBA, B9D1, BLACAT1, ASPM, MGMT, STS, PPIL2,
SNX21, PTGES3, NIPBL, TOX2, PHLDA3, ANKRD28, KDM4B, MAPKAP1, KCTD20, NT5E, ZMYND11, MSH3, ENTPD6, PIAS1, HS1BP3, CTNNBL1, AK4, OSBPL10, RAB33B, ITGB5, NDUFAF2, TPD52, PRR11, TJP1, FMO5,
MEIS2, BNIP3L, RPS4Y1, SUDS3, GLRB, PPP2R5C, LNX1, MTCH2, HNRNPU, DAND5, TMTC2, CTRL, CFDP1, PRRC2C, CLCN4, H2AC6, KHDRBS1, CABIN1, MOXD1, ERN2, KMT5A, CDK5RAP2, NR2F1, ZCRB1, PCLO,
UBE2R2, PROM2, RCCD1, YWHAE, ACOT7, RHOBTB3, AP3B1, GINS1, MRPL24, GATAD2B, BRD7, PTPRU, VGLL4, PRPF6, CHST11, LRRC46, RAB7A, MMP12, UBE2E3, PIGO, LMAN1, CAB39L, KLF7, COA1, ACP6,
ATXN1, PLOD2, ITGB1, TRANK1, CTBS, PARPBP, FNBP1L, XRCC4, UNC13B, DSPP, SMURF1, ASXL1, SLMAP, CRIP2, MNAT1, OSBPL1A, HLTF, DDX60, DCPS, PCDHB16, SF3B3, BCAS3, FRMD5, CTCF, RNF216,
ACTR3, RPS6KA3, KCNK2, DROSHA, FAM107B, ZNF839, FMNL2, STIM1, PARD3B, MAP7, SYNGR2, DNAJC15, BACE1, H1-0, TRERF1, GDI2, SP140, PTPRF, CORO1C, RNF10, HSP90AB1, CWC27, AQP11, MED14, TTC9,
PHOX2A, EPB41L1, GLB1, HSDL2, EPSTI1, GPHN, TCAF1, PARM1, SPRY1, GOLIM4, ATXN10, FGFRL1, CAPN5, WDR1, RNF43, SLC25A5, CRTAP, SH3GLB2, KLF6, CLTC, TTLL11, KMT2E, TBCD, BNIP3, FYB1,
PTK2, CARHSP1, KIF4A, RPL34, SPTBN1, RUFY1, AKTIP, ROCK1, TKT, FBXO25, BABAM2, TCF12, PRDM10, IDH2, MARCKS, ACYP2, GRHL2, RASSF7, HEATR1, XRN2, RNPEPL1, FAM187A, ALKBH7, FUBP1, HMGB3,
ASPH, ZMIZ1, PRKACB, SH3PXD2A, ZBTB4, HS3ST1, VPS13D, HSD17B4, SAMHD1, CHLSN, ATP1A4, GALNT15, ENO1, DNAJC10, CLASP1, VAPB, PPP1R9A, KRT18, PTPN13, HNRNPC, TANC2, MRPS35, UBE2E2, FZD2, APBB2,
SYNCRIP, ARHGAP10, NRM, LRP12, SHLD1, NPTN, GRK5, NIPAL3, MRC2, NCOR1, POLR3B, CD109, INPP5A, ZNF706, RCOR1, EIF4G1, SMARCC1, ITPK1, NEK6, PTP4A3, CAPN12, BCR, LSM14A, SSBP3, RAB31,
EHMT1, CCDC85C, TBL1X, EWSR1, TMEM53, FNDC10, LUC7L2, MTMR2, LRP5, OLFML2B, ZNF362, ACAD11, GPD2, COMMD7, FAM168A, SEC14L1, CSNK1G1, SKI, PLEKHA7, ETV1, NHSL3, MARK4, LDLRAD2, THYN1, NRP2,
BRF1, GTF2F2, HDAC1, XXYLT1, ERGIC1, TIPRL, ABO, OR4F17, SPATS2L, TGM2, PBRM1, CYBC1, ITPR2, PHF3, ANP32E, TRAPPC9, SEPTIN6, FBP1, MYH9, LYN, USP40, CEP70, ZCCHC24, ILF3, ARHGAP18,
AFAP1, FAM53B, GPT2, EIF3A, DDX19B, ID1, KIF15, COBL, GK, KLF12, NOMO3, CFAP36, TRIM37, PIGBOS1, TBC1D4, PRG2, PAGR1, CCDC191, SLC16A2, YIPF2, UBE2K, SPOP, TENM3, ARHGAP29, LMNB1,
CSNK1G2, NKX2-1, RBBP4, PGK1, ST3GAL5, MAP4, COL8A1, SLC27A2, DVL1, ATF4, NCMAP, CLASP2, ARSD, CLYBL, CELF2, GGACT, LARP1, PWP1, IFI44L, EIF4A1, DNASE1, CHID1, AURKA, GOLGA4, PPL,
MT1X, KIF20A, SAPCD2, FAM13A, DALRD3, JARID2, TBC1D19, RACK1, GALNT10, ANKRD11, PBX3, RBMX, JAG1, GALNT3, TMEM87B, BAZ1B, EXOC4, ATP11C, GALNT1, MACROH2A1, PRSS23, POC1A, MCM6, SPPL3, NHERF2,
MEF2C, ATP2C1, FGF13, RBM47, TOM1L2, CLSTN1, TGFBI, BCL2L1, EIPR1, JUND, WNT7A, POGLUT2, ECE1, LYPD6, ADD1, NDRG1, DEPDC1B, FAT1, TTYH3, SLC2A4RG, RALGPS2, BANK1, PRC1, STT3A, DDX39A,
GPR107, IL7, LLGL2, POTEF, WASHC5, PTPRM, EGFR, RGPD8, SFPQ, SUPT3H, CYRIB, DHX15, RASSF4, GPC6, GCN1, GNPDA1, CMIP, PACS2, GPR160, ACP2, CANX, HSP90B1, ZBTB7A, TOPBP1, PHKA2,
MAGT1, PABPC1, NXF2B, TMEM200B, OS9, SNCAIP, LTA4H, CTNNA1, CXXC5, C1orf21, HEATR6, FDFT1, LGALS3, TMEM164, SQLE, ARHGAP35, NUDCD3, NTRK2, EIF3CL, IL20RA, SNAPIN, MELK, EXOC6, PACS1, FYN,
MYCBP2, SLTM, OLA1, KIAA2013, SHB, COL13A1, ADGRE5, CREBBP, TM7SF3, CEP57, TLN1, NBPF14, VAV3, COX7B2, NONO, ROCK2, B4GAT1, AKAP13, IL13RA1, IFFO2, AHNAK, TFIP11, PCDHA3, EIF3C, SREBF1,
EHMT2, HPGD, NDRG3, CDS2, MEX3D, CIMIP2A, SIN3A, NT5DC1, MAP2K6, NUMA1, MPP3, UQCC2, ERAP1, ERP29, DHRS2, ASCC3, TMEM65, SERBP1, TCF20, ADAM8, STAT1, GNG2, POLR1A, DDR1, KIF16B,
AREG, COPB1, DLGAP5, IQCJ-SCHIP1, RB1, RBPMS, PGP, LMBR1, TBC1D5, PDIA4, SLC39A11, MAP2K5, FAM120A, TRIO, PTPRA, UBTF, ASAP2, GSDMD, SMYD3, MAPK14, PLAAT3, GUCY1A2, CAPZB, PCDHGA12, LTO1,
UGT8, RPS3, CHEK2, LPCAT1, MBNL1, GTPBP6, IPO11, PRRC2A, XPO7, ENDOD1, CSNK1D, USP48, SPIRE1, SEMA4D, FNDC3B, SERPINE2, PPFIBP1, SLC35F3, CKAP5, PCDHB2, CREB3L2, ZNF584, DEK, PCED1B, SLC7A1,
CELSR2, ATP2B4, FNBP1, ECPAS, ARL6IP5, MORF4L1, EZR, RSRC1, SLC25A26, GCNT1, NBPF19, RNF38, PPM1H, CXCR5, CRYL1, EMG1, VCL, WDR7, EVI5L, PMEPA1, CFH, ACTG1, ZNF609, RSF1, EPHB1,
DIAPH2, SMAP2, HEG1, INF2, GSPT1, GRB10, AIG1, DUT, SHROOM3, ZMYM3, CARS1, GTF3C1, ADA, ZNF438, TAF1B, TRIOBP, ITGA6, GSE1, KRT19, HMGXB4, PITPNM3, ARID1A, NKX6-2, AMIGO2, SPTBN2,
DIS3L2, ARL4C, SMARCC2, TXNRD1, USP9X, NUAK1, MYO1E, EPCAM, CLCN3, MARK2, MYO5C, GNG12, TPT1, ARF3, IFI44, VWA8, ARB2A, MSI2, SLC6A4, BHLHE40, EXOC6B, P4HA1, PON3, SOX2, MED16,
TIAM1, ATP6V1C2, CDCA4, RBM14-RBM4, EPRS1, AUH, ARL4A, HMGCS1, ZDHHC8, BTRC, CELF1, ERC1, EREG, HELZ, EXOC2, UGGT1, PKP4, REPIN1, ADSS2, PBXIP1, PCBD1, NOMO2, MLLT6, GALNT6, ACSL3,
NRL, RAD23B, SDC1, DERPC, TP53BP1, RAD51B, FUCA2, PHKA1, TCF7L1, EPB41L4B, ACLY, PLPP6, POTEI, EPS8, HDGF, CDCA7L, PRRC2B, TIGD5, FASN, DDX46, UBE2I, POU6F2, GRIN2D, TMTC4, ACO1,
DENND1B, PHLDA1, TEAD1, SETD3, CDYL, JAG2, PUDP, NAT10, IGF2BP2, TOP6BL, MYZAP, NRDC, TPM1, VAC14, ABHD2, NME7, ATG7, PTBP3, NCOA3, PRKCE, MBOAT2, CD276, PFKP, NFIX, CDH11,
CDC42BPA, ERLEC1, HNRNPK, PKIB, CLPTM1L, WWC2, THRAP3, DHDDS, EPHA1, ZBTB42, WDR13, SEL1L3, CALB2, TRIP12, SCRIB, SELL, DIAPH1, NUBP2, QTGAL, GABARAP, PSMD1, TVP23C-CDRT4, CHD6, ZMYND8, EDIL3,
OSMR, GEMIN7, ALPK1, MANBA, RABGAP1, PIK3CB, WDR70, EP300, SRPX2, VIM, HNRNPA2B1, IKZF2, SLC35H1, PARP1, LRP8, RPL7A, PLAT, SREBF2, ATP2B1, MGAT5, NBDY, ABCC1, IMMP2L, ADGRA3, ZNRF1,
ADGRG1, SORL1, LMNA, SMAD6, TANGO6, CPNE2, PIP4P1, CDH2, PPARD, CTPS2, PITPNC1, CNTNAP4, FRYL, CCDC88C, EIF2AK4, CPPED1, LARP7, XBP1, WDR6, CTBP1, CTNNBIP1, TMEM123, SLITRK6, MUC20, FBRSL1,
CNN2, H1-10, TMC5, RGS5, ARHGAP12, SYT7, VOPP1, SVIL, AMBRA1, SEMA3A, DCAF11, NRIP1, MCTP1, USP35, TAS1R3, HNRNPA3, CIB1, EIF4B, NPAS2, LAMA5, SVBP, RPS14, MSN, PUM1, TMEM14B,
EFHC2, TOP2A, ZCCHC7, MIDN, PHF2, ARF6, TSPAN5, BBX, SLC16A7, NUSAP1, PMPCB, AVEN, MAPKAPK3, EP400, ADGRG6, BMP1, NHS, DPEP2, EPN2, LRRC1, CHKA, TRIM44, DPH6, DCAF5, ARFGAP3,
FCHSD2, SAMD1, CPE, TMEM108, CELSR1, GNAI2, AK1, INPP4B, SH3KBP1, FMNL3, HPCAL1, UCK2, AP3D1, KIFAP3, PACSIN2, MACROD1, DCAF6, CRTC1, GLIS3, HS6ST2, ZBTB7B, EIF4G3, SRPRA, RPS8, CASP6,
CDK6, LIMCH1, SYK, TBC1D8, ANLN, INPP4A, NIPSNAP1, OVOL2, PJA2, KCTD1, LOXL2, HDAC4, RAPGEF1, OSBPL8, SH3D19, TMPRSS11E, DTNA, ETV7, CMTM8, MYO9B, TYW1B, SYNGAP1, TUBGCP3, EXT1, MAN2B2,
RAB6A, TMEM120B, EGLN3, MYO18A, FOXP4, IFT74, LRRC8A, PDE9A, USP32, PRKDC, TMCO4, RAD50, PPP1R1C, LGALS3BP, USP33, GRAMD2B, IARS2, GRIP2, HMBS, KTN1, SMC1A, DAPK1, ZNF638, PRMT2, PCDHGC3,
FAM222B, PLA2G4A, SCFD2, NKD2, MED8, EIF3H, HMGN2, CHCHD3, GALNT2, LRP6, STK32A, MED13L, BRSK2, WDFY3, PLXNA1, RCN1, HLA-F, SMARCB1, TPX2, LAMC1, LAMA4, LYRM4, CTSD, DAG1, ZFR,
ZNF148, CTIF, CCDC34, SH3PXD2B, SMC4, TMEM125, USP34, ZFP91, GUCY1B1, SECISBP2, PRKAR1B, IRS1, ABCC4, PDXK, CPNE3, SCRN1, ARHGAP19, SCD, WNK1, FBLN2, IFI16, SH3RF1, VEZF1, PPP2R5E, KBTBD3,
PARG, CAMK2D, TTC3, DENND11, DTD1, GCNT2, RASAL2, RPS6KA2, VEGFA, STC2, PARP4, RBMS1, ACOT13, CDCP1, RNGTT, PCDHAC2, PLEKHA6, CDC73, DGLUCY, DARS2, MUSK, CERS6, KLF13, TIMM9, DOCK1,
NDUFS4, TPCN1, ANKIB1, TUT4, HMGA2, MCM3, RARG, ANKS1A, ZFAND3, ZFAT, DDX11, LAMC2, SEL1L, RANGAP1, CRACD, GSK3B, DPP9, NR3C1, THSD4, WASHC2C, PHF20, TRIB2, MSRA, TUBB, ATP9A,
KIAA1549, GBP2, NSD1, NOTCH2, CHRNE, CAPN8, NTN1, LTBP3, NUDT17, SH2D4A, DPYD, SCAPER, DCBLD2, DHX16, RNASE12, CD46, FOXK2, NDUFA9, STT3B, ARSJ, GNB1, TJP2, RPS6KC1, RALB, RPL3,
PRSS16, BSPRY, KCTD8, XPR1, LIFR, P4HB, INSIG1, TACC3, KIAA0930, HSPA8, NCAPD3, OSBPL9, ID3, JRK, DSG2, FNIP2, PTPN3, HSPA5, C1GALT1C1, CENPF, TBC1D16, ARHGAP8, HNRNPM, ATP5MC2, CRYBG2,
RPN2, PLXND1, BUB1B, RUMY2, SLC19A1, ATRN, ATXN7L3B, PRTFDC1, ATP2A2, SLC44A3, DHX9, C8orf82, NIBAN2, SIPA1L1, ALCAM, WNT7B, RPN1, NAP1L4, RRBP1, CAMSAP1, FBXO9, SRPK2, ANXA2, LOC112694756, KHDRBS3,
GBE1, CHURC1-FNTB, SINHCAF, SNRPF, KIF13B, SECTM1, GNA12, NCAPH, MAN2A1, PCDHGA5, ARL3, CUEDC1, DNMT1, SLC2A1, PCBP2, STRBP, SLC25A23, LIAT1, HOMER2, SUCLG2, PRKCH, GTSE1, ADAMTS3, SEZ6L2, EML4,
TNFAIP2, METAP2, FAM114A1, DEPTOR, RAI14, B4GALT5, CCNF, FAM193A, RPS6, THRA, PPP6C, MTHFR, DBNL, TOP1MT, AHNAK2, MAP7D2, ZNF618, MAPK13, FN1, HPS3, RASSF10, FARS2, SORT1, LAPTM5, CENPP,
ERICH1, CCND1, FZD6, RNF214, YWHAZ, GOLM1, CENPB, JMJD8, CCNY, MKNK2, PDGFC, SLC25A13, MVK, EEF1A1, SND1, MCUB, SMURF2, NSMCE2, MGST3, IQSEC1, ZDHHC14, PLTP, UBE4B, PTRHD1, TAOK3,
WWTR1, ESRP1, SBK1, DNM2, SPTLC3, DIAPH3, PAK4, PSD3, CAMK2N1, GPR37, RPL11, LDLR, MRPL13, NTN4, GRK6, FAM227B, MERTK, EEF2, LAMP2, MBD4, TCF7L2, DHRSX, COPZ1, EMP1, RPL10A,
SMARCA2, ACOX3, ALG9, TAF4, HNRNPR, CATSPERT, JTB, CCDC47, SARS2, MAP3K5, RHOT1, RABL6, EPS8L2, APLP2, ZMYM4, CYFIP1, CPNE8, CCNB1, SUFU, LMO7, NCOR2, RNF213, CAV1, ATP6V1H, TPSG1,
BPTF, KIF13A, PTPN1, PCYT2, PAIP1, TM9SF2, MLPH, CTBP2, PIK3R1, MXI1, B3GLCT, UBE2D2, XRCC5, APP, STXBP1, TMPRSS4, RB1CC1, ITGB6, ITGA3, ZHX2, SEMA4B, MYO1B, PCNT, LDHA, TMEM63A,
COMMD1, COMTD1, PWWP2B, NFATC3, CBX1, TJP3, TUBB2B, MST1R, SOX12, PTMA, EMB, PPP1R12A, ARRB1, GMDS, NAV2, STX8, SERPINB1, H2AC19, SLC16A3, SLC37A1, RAB38, ARL2BP, TSEN15, YEATS4, CCSER1,
AGTPBP1, CHD4, LAMB1, GOLGA2, CCNI, CDC42BPB, SLC25A12, IPO8, DSC3, PPA2, RXRA, SYT17, CALR, EEA1, SLC39A10, AGAP1, PDIA6, MIDEAS, WWP2, WDTC1, NDE1, CCDC57, HSPD1, SGCE, CALU,
KIF14, RBM19, SLC37A4, RFX3, STAU2, RAB11FIP3, NUP85, STK24, EPHB2, ENOX2, WWC1, SIL1, ZNF512B, MEIOB, NOMO1, F5, ACTN4, POLR2J2, BAIAP2, ERP44, TBC1D1, DYNC1I2, ARFRP1, MAML2, PIKFYVE,
DMAC1, HMMR, PIGK, VMP1, ZNF511, BCAT1, BAIAP2L1, OR56A3, TMEM140, PAPSS1, TXNDC16, GSR, ARHGAP24, BICRAL, GXYLT1, DHCR24, CTDSPL, ASS1, PHKB, FOXA2, CADPS2, VANGL1, CAPN2, CAB39, NCOA2,
UTRN, TNS3, PTPRJ, TREH, IFT140, UVRAG, ADCK1, GKAP1, TBC1D22A, IKZF4, HNRNPA1, DERA, GINS2, BICD1, G2E3, TARS1, GANAB, DDAH1, PPFIA1, HERC1, UQCC1, PTPRE, SPIDR, PPP4R1, CCDC50,
MAGI3, WARS2, RSU1, FBXL5, ITFG1, KCNQ5, RALA, ERC2, MMUT, PLS1, ERBB2, LTBP1, IFITM10, VWA1, AKR1B10, NUCKS1, PCDH7, CHRM3, TUSC3, ARHGAP9, PODXL2, LBR, FBXW11, PRKCA, MFSD6,
SMDT1, PEG10, ARHGAP21, TMEM223, SKAP2, RAB2A, RASSF3, CPQ, ANO10, IL18BP, TMEM131, CEP192, NUDT9, EIF3L, KIAA0232, SMAP1, ANP32A, CARD16, SLC2A12, STAU1, NUCB1, AP2B1, PKM, SMAGP, SLIT2,
FBXO34, CCDC91, TNIK, DAZAP1, UTP20, KDM5A, MAP3K3, SARM1, DENR, AHCY, TDRD7, CGNL1, IQGAP1, HNRNPD, FUZ, GTF2I, ZNF395, EPN3, PWWP3A, STK39, SPRYD3, PIM3, COBLL1, INHBB, NCAPD2,
SLC1A1

Set: GSE119978,GSE180930 0 V 4 CISPLATIN HUMAN
Study: GSE119978, GSE180930
